# CPC013 SKB 24H-BRD-K23657553-10.0

Organism: Homo sapiens
Source: Enrichr library LINCS L1000 Chem Pert
Set type: genes differentially expressed after treatment with a drug or compound
Resource: https://clue.io/

Up-regulated or higher (47):
- GMNN (geminin DNA replication inhibitor)
- CR2 (complement C3d receptor 2)
- CLTA (clathrin light chain A)
- GPR12 (G protein-coupled receptor 12)
- GNB5 (G protein subunit beta 5)
- DLGAP1 (DLG associated protein 1)
- CFAP45 (cilia and flagella associated protein 45)
- ANXA7 (annexin A7)
- CHRDL1 (chordin like 1)
- P4HA2 (prolyl 4-hydroxylase subunit alpha 2)
- SPP1 (secreted phosphoprotein 1)
- CLCN7 (Cl-/H+ antiporter 7)
- HAVCR1 (hepatitis A virus cellular receptor 1)
- BATF (basic leucine zipper ATF-like transcription factor)
- DNAJC9 (DnaJ heat shock protein family (Hsp40) member C9)
- CDK2 (cyclin dependent kinase 2)
- GAR1 (GAR1 ribonucleoprotein)
- CBFA2T2 (CBFA2/RUNX1 partner transcriptional co-repressor 2)
- CRISP1 (cysteine rich secretory protein 1)
- DLGAP4 (DLG associated protein 4)
- TRIM13 (tripartite motif containing 13)
- CRISP3 (cysteine rich secretory protein 3)
- TRIM2 (tripartite motif containing 2)
- BRD3OS (BRD3 opposite strand)
- EP400 (E1A binding protein p400)
- DTNA (dystrobrevin alpha)
- CPOX (coproporphyrinogen oxidase)
- NOTCH1 (notch receptor 1)
- INVS (inversin)
- DSG2 (desmoglein 2)
- CACYBP (calcyclin binding protein)
- CDC20 (cell division cycle 20)
- PLPP3 (phospholipid phosphatase 3)
- ABL1 (ABL proto-oncogene 1, non-receptor tyrosine kinase)
- BAX (BCL2 associated X, apoptosis regulator)
- GHR (growth hormone receptor)
- CRK (CRK proto-oncogene, adaptor protein)
- CIZ1 (CDKN1A interacting zinc finger protein 1)
- NAXD (NAD(P)HX dehydratase)
- CHRND (cholinergic receptor nicotinic delta subunit)
- EPRS1 (glutamyl-prolyl-tRNA synthetase 1)
- CA12 (carbonic anhydrase 12)
- ARHGAP28 (Rho GTPase activating protein 28)
- ZNF287 (zinc finger protein 287)
- MSH6 (mutS homolog 6)
- CLPX (caseinolytic mitochondrial matrix peptidase chaperone subunit X)
- RPL39L (ribosomal protein L39 like)

Down-regulated or lower (63):
- APOC4 (apolipoprotein C4)
- ASGR2 (asialoglycoprotein receptor 2)
- BAD (BCL2 associated agonist of cell death)
- BRCA2 (BRCA2 DNA repair associated)
- CD7 (CD7 molecule)
- CDKN2D (cyclin dependent kinase inhibitor 2D)
- CLN5 (CLN5 lysosomal BMP synthase)
- EDA2R (ectodysplasin A2 receptor)
- ERC2 (ELKS/RAB6-interacting/CAST family member 2)
- EXOG (exo/endonuclease G)
- FOXG1 (forkhead box G1)
- LOC644450
- MBNL1 (muscleblind like splicing regulator 1)
- MCM3 (minichromosome maintenance complex component 3)
- MLNR (motilin receptor)
- MYL9 (myosin light chain 9)
- NALF2 (NALCN channel auxiliary factor 2)
- NPEPL1 (aminopeptidase like 1)
- OTOF (otoferlin)
- PKLR (pyruvate kinase L/R)
- PLP1 (proteolipid protein 1)
- PLSCR2 (phospholipid scramblase 2)
- PLXDC1 (plexin domain containing 1)
- PLXNA1 (plexin A1)
- PLXNB1 (plexin B1)
- PODXL (podocalyxin like)
- POLR3F (RNA polymerase III subunit F)
- POP5 (POP5 ribonuclease P/MRP subunit)
- PPP1R14B (protein phosphatase 1 regulatory inhibitor subunit 14B)
- PRX (periaxin)
- QTGAL (queuosine-tRNA galactosyltransferase)
- RBMS1 (RNA binding motif single stranded interacting protein 1)
- REEP4 (receptor accessory protein 4)
- RFPL2 (ret finger protein like 2)
- RFX1 (regulatory factor X1)
- RGS5 (regulator of G protein signaling 5)
- RIMS2 (regulating synaptic membrane exocytosis 2)
- RNASEH2A (ribonuclease H2 subunit A)
- RPA1 (replication protein A1)
- RPL18 (ribosomal protein L18)
- RREB1 (ras responsive element binding protein 1)
- SERPINB13 (serpin family B member 13)
- SIKE1 (suppressor of IKBKE 1)
- SLC22A1 (solute carrier family 22 member 1)
- SLC29A1 (solute carrier family 29 member 1 (Augustine blood group))
- SLC30A10 (solute carrier family 30 member 10)
- SLC35E2A (solute carrier family 35 member E2A (pseudogene))
- SLC38A6 (solute carrier family 38 member 6)
- SLC38A7 (solute carrier family 38 member 7)
- SLC3A2 (solute carrier family 3 member 2)
- SNAPC3 (small nuclear RNA activating complex polypeptide 3)
- SOD2 (superoxide dismutase 2)
- SOX11 (SRY-box transcription factor 11)
- SPINK2 (serine peptidase inhibitor Kazal type 2)
- SPN (sialophorin)
- SPPL2B (signal peptide peptidase like 2B)
- SQLE (squalene epoxidase)
- SRC (SRC proto-oncogene, non-receptor tyrosine kinase)
- SRPK3 (SRSF protein kinase 3)
- SSTR3 (somatostatin receptor 3)
- STK10 (serine/threonine kinase 10)
- WNT7A (Wnt family member 7A)
- WSB2 (WD repeat and SOCS box containing 2)
